Organism: Mus musculus
Source: Enrichr library RNAseq Automatic GEO Signatures Mouse
Set type: genes differentially expressed between conditions of a GEO RNA-seq study

Up-regulated or higher (250):
2900026A02Rik, Abcg1, Ablim1, Acer2, Ackr1, Adamts17, Adamts7, Adcy4, Adgrf5, Adgrg3, Adgrl4, Afap1l1, Angpt2, Apln, Apoe, Arap3, Arhgef15, Arrb1, Asap2, Atf3, Atp10d, Atrnl1, Bace2, Bcl6b, Bmp4,
Bmx, C130074G19Rik, Card10, Cbfa2t3, Cd200, Cd93, Cdh13, Cdh5, Cftr, Cgnl1, Chmp4c, Clec14a, Cnksr3, Cntnap1, Coxfa4l3, Crmp1, Ctla2a, Ctla2b, Ctnnal1, Cyp2b19, Cyyr1, Dab2, Dapk1, Dapk2, Dchs1,
Dennd5b, Dll1, Dll4, Dmtn, Dock4, Dock6, Dock9, Ece1, Ecscr, Edn1, Ednrb, Efcc1, Efna1, Egfl7, Emcn, Enpp2, Entpd1, Entrep1, Hlf, Erg, Esam, Exoc3l, Exoc3l2, Exoc6, F11r,
Fabp4, Fam167b, Fam174b, Fam43a, Fchsd2, Fgd5, Fgf12, Fgf23, Fli1, Flt1, Foxo1, Fzd6, Ghr, Gimap1, Gimap4, Gimap5, Gimap6, Gimap8, Gin1, Gm11231, Gm14977, Gm15666, Gm16332, Gm17229, Gm43070,
Gm5834, Gngt2, Gpm6a, Gpr4, Hand2, Hhex, Hip1r, Hmcn1, Hpse, Icam1, Icam2, Il2rg, Inpp5d, Irf8, Kank3, Kcnc2, Kctd12b, Kdr, Kif26a, Klf2, Klhl3, Klhl4, Ldb2, Lhx6, Lmo1,
Lmo2, Lratd1, Lrrc55, Lyl1, Mest, Mfng, Mmrn2, Myct1, Myom3, Myzap, Ncoa7, Ndrg1, Negr1, Neurl3, Nhlrc4, Nhsl2, Nol4l, Nos3, Nova2, Npr1, Tec, Nrarp, Nrgn, Ntn4, Ocln,
Osbpl10, Palmd, Parvb, Pcdh12, Pcdh17, Pdgfb, Pdzrn4, Pecam1, Pgm5, Pik3cg, Pkp1, Plagl1, Plvap, Plxna2, Plxna4, Plxnd1, Ppm1j, Ppp1r13b, Prcp, Prkch, Prkd2, Prnd, Procr, Prr5l, Pgf,
Ptprt, Ramp2, Rapgef5, Rasal2, Rasgrp3, Rasip1, Rbpms, Rgs17, Robo3, Robo4, RP24-201K16.2, S1pr1, Sat1, Scarf1, Selp, Sema3f, Sema6a, Sema6b, Serpina3g, Sp5, Sh2d3c, Sh2d4b, Sh2d5, Sh3tc1, She,
Sigirr, Slc27a1, Slc43a2, Slfn3, Smagp, Smap2, Sncaip, Snn, Snrk, Sox18, Sox7, Spint2, Spns2, Ssh3, St8sia6, Stab1, Stap2, Styx, Synm, Tal1, Taok2, Tek, Tie1, Tmem190, Tmem44,
Tmem51, Tmod2, Tmprss11g, Tmtc2, Tnfaip8l1, Tnni1, Traf1, Trbc2, Trp53i11, Trpm3, Tspan13, Tspan14, Tspan18, Unc13b, Unc45b, Upp1, Ushbp1, Vash1, Vit, Vsig2, Vwf, Wbp1l, Wdr17, Ypel2, Zmynd15

Down-regulated or lower (250):
1700008O03Rik, 1700024J04Rik, 9130213A22Rik, Actg2, Adamts12, Adamts14, Adamts20, Adamts4, Adgrb2, Adra2a, Afg2a, Ak5, Amer2, Angpt1, Angptl4, Aoc2, Aoc3, Arhgap24, Armc7, Arv1, BC034090, Bmper, C1qtnf3, Cabp4, Cacna1c,
Cbr3, Ccdc134, Ccl7, Ccl9, Cebpb, Cela1, Celf4, Ces1g, Cldn15, Clip2, Clybl, Cnr2, Cntd1, Col11a1, Col2a1, Crb1-ps, Crispld2, Csf2ra, Csmd3, Csprs, Cx3cl1, Cxcl14, Cyp2s1, Dclre1c, Ddit4,
Ddx3y, Dennd2a, Dgat1, Dipk1b, Dnaaf5, Dpep1, Dusp12, Dyrk2, Ebf2, Echdc3, Ednra, Efnb1, Eif2s3y, Elmod2, Emilin2, En2, Epb41l3, Ephb2, F3, Fam72a, Fbxo41, Foxg1, Frs3, Fstl4, Fzd3,
Garem2, Gcnt7, Gdf9, Ggt7, Gli2, Glipr1, Gm10295, Gm10644, GM11011, Gm13331, Gm15369, Gm15374, Gm15446, Gm15470, Gm16103, Gm16238, Gm17087, Gm17893, Gm18553, Gm20518, Gm29164, Gm37246, Gm43058, Gm43517, Gm4994,
Gnpnat1, Gpat2, Gpsm3, Gpx3, Gsdmd, Gstp2, Gtf2e1, Gys1, Gzme, H2-T24, Hacd2, Has2, Hk2, Hs6st2, Htra1, Ifit1bl1, Ift27, Igf2bp1, Il1rl1, Inava, Inca1, Irx1, Jade1, Kansl2, Kcnab1,
Kcnk2, Kin, Klhl22, Ksr1, Lama1, Lamc2, Lif, Lingo4, Lmo7, Lpcat2b, Sap25, Lypd6b, Man2a1, Map2k2, Ebf3, Marchf10, Masp2, Mctp1, Med31, Mgat3, Mmp10, Mt2, Mtcl1, Mtln, Mycl,
Myl9, Myoz3, Nadsyn1, Ncald, Nck2, Nek6, Nfatc4, Nfil3, Nphs1, Nptxr, Nr2f6, Nsun7, Or14c47-ps1, P4ha2, Panx1, Pcdhb16, Pcdhgc3, Pcdhgc5, Pdzrn3, Pf4, Pgk1-rs7, Pigz, Pla1a, Plat, Pou5f1,
Ppp1r26, Prkar2b, Psmc3ip, Ptgir, Pth1r, Ptpn6, Ptprs, Pygl, Rab20, Rassf6, Rbm47, Rhbdd2, Rhox5, Rida, Ripk3, Rnd3, Rnf17, Rph3a, Rpl30-ps6, Runx1, S1pr3, Samd14, Scand1, Septin9, Shc4,
Six1, Slc25a29, Slc25a43, Slc26a9, Slc46a1, Slc7a4, Slfn5, Sorcs2, Sorl1, Sox1, Sox12, Speer3, Spon2, Srxn1, Stambp-ps1, Steap2, Stox1, Synpo2, Tab1, Taf1a, Taf9, Tbc1d31, Tbr1, Tenm3, Tex15,
Tgm2, Tmc7, Tnfaip2, Tomt, Top6bl, Trcg1, Trmt6, Trmt61a, Tsku, Ttyh2, Tubd1, Ugt1a2, Ugt1a5, Ugt1a6a, Ugt1a7c, Wdfy1, Wfs1, Wnt4, Xlr3a, Ywhag, Zbtb18, Zer1, Zfp771, Zmynd19, Znf41-ps

Gene list: Failing Limit Dilation Administered GSE144010 1
Study: GSE144010
